Organism: Homo sapiens
Source: Harmonizome dataset NIBR DRUG-seq U2OS MoA Box Gene Expression Profiles
Set type: drug perturbation
Association: gene-drug perturbation associations by differential expression of gene following drug perturbation
Measurement: gene expression by RNA-seq

Increased expression (2):
- VAPA (VAMP associated protein A)
- AKR1B15 (aldo-keto reductase family 1 member B15)

Set: BB-26-JS03_1uM
Dose=1uM (Novartis)
